# CPC006 HT29 24H-ski ii-40.0

Organism: Homo sapiens
Source: Enrichr library LINCS L1000 Chem Pert
Set type: genes differentially expressed after treatment with a drug or compound
Resource: https://clue.io/

Up-regulated or higher (72):
- AMDHD2 (amidohydrolase domain containing 2)
- ANKRD12 (ankyrin repeat domain 12)
- ATP1B1 (ATPase Na+/K+ transporting subunit beta 1)
- BMAL1 (basic helix-loop-helix ARNT like 1)
- CCDC144A (coiled-coil domain containing 144A)
- CD81 (CD81 molecule)
- CEP68 (centrosomal protein 68)
- CEP76 (centrosomal protein 76)
- CFAP68 (cilia and flagella associated protein 68)
- CHAC1 (ChaC glutathione specific gamma-glutamylcyclotransferase 1)
- CLIP1 (CAP-Gly domain containing linker protein 1)
- CLN3 (CLN3 lysosomal/endosomal transmembrane protein, battenin)
- CLU (clusterin)
- CPD (carboxypeptidase D)
- CRTAP (cartilage associated protein)
- DCAF6 (DDB1 and CUL4 associated factor 6)
- DDX31 (DEAD-box helicase 31)
- DNM1L (dynamin 1L)
- DTNA (dystrobrevin alpha)
- DTX2 (deltex E3 ubiquitin ligase 2)
- ENSA (endosulfine alpha)
- EP300 (EP300 lysine acetyltransferase)
- EPN2 (epsin 2)
- FERMT2 (FERM domain containing kindlin 2)
- GCLC (glutamate-cysteine ligase catalytic subunit)
- GNG5 (G protein subunit gamma 5)
- GPATCH8 (G-patch domain containing 8)
- GTPBP8 (GTP binding protein 8)
- H2BC8 (H2B clustered histone 8)
- HAVCR1 (hepatitis A virus cellular receptor 1)
- HRC (histidine rich calcium binding protein)
- HTR5A (5-hydroxytryptamine receptor 5A)
- HUS1 (HUS1 checkpoint clamp component)
- IDUA (alpha-L-iduronidase)
- IFNW1 (interferon omega 1)
- IFT122 (intraflagellar transport 122)
- IGHMBP2 (immunoglobulin mu DNA binding protein 2)
- ITGA2 (integrin subunit alpha 2)
- ITGB1BP1 (integrin subunit beta 1 binding protein 1)
- KAT8 (lysine acetyltransferase 8)
- KCNJ5 (potassium inwardly rectifying channel subfamily J member 5)
- KDM4A (lysine demethylase 4A)
- L1CAM (L1 cell adhesion molecule)
- LARP1 (La ribonucleoprotein 1, translational regulator)
- LSM14A (LSM14A mRNA processing body assembly factor)
- MAP7 (microtubule associated protein 7)
- MAPK1IP1L (mitogen-activated protein kinase 1 interacting protein 1 like)
- MARS1 (methionyl-tRNA synthetase 1)
- MIA2 (MIA SH3 domain ER export factor 2)
- MLEC (malectin)
- NPRL3 (NPR3 like, GATOR1 complex subunit)
- NTRK2 (neurotrophic receptor tyrosine kinase 2)
- OR10J1 (olfactory receptor family 10 subfamily J member 1)
- PCBD1 (pterin-4 alpha-carbinolamine dehydratase 1)
- PHKA1 (phosphorylase kinase regulatory subunit alpha 1)
- PLS1 (plastin 1)
- PROM1 (prominin 1)
- PWP1 (PWP1 homolog, endonuclein)
- RAC2 (Rac family small GTPase 2)
- RELB (RELB proto-oncogene, NF-kB subunit)
- RPAIN (RPA interacting protein)
- RTN3 (reticulon 3)
- SOS2 (SOS Ras/Rho guanine nucleotide exchange factor 2)
- SPSB3 (splA/ryanodine receptor domain and SOCS box containing 3)
- SULT1E1 (sulfotransferase family 1E member 1)
- TAPBPL (TAP binding protein like)
- TBC1D1 (TBC1 domain family member 1)
- TJAP1 (tight junction associated protein 1)
- ULK2 (unc-51 like autophagy activating kinase 2)
- USP15 (ubiquitin specific peptidase 15)
- YME1L1 (YME1 like 1 ATPase)
- ZNF493 (zinc finger protein 493)

Down-regulated or lower (20):
FGFR2 ARHGAP25 ADGRB1 GPX1 AP3S2 AURKA GTF2E2 DDB2 BAHD1 GARRE1 ATXN7L1 PRKACA BUB1B IGFBP2 ADCY2 AKAP1 NTRK2 CYP2A6 SUGCT HCG4B
